Organism: Homo sapiens
Source: Harmonizome dataset Carcinogenome Chemical Perturbation Carcinogenicity Signatures
Set type: small molecule perturbation
Association: gene-small molecule perturbation associations by differential expression of gene following small molecule perturbation
Measurement: gene expression by L1000 assay

Increased expression (25):
PPP1R13B, HLA-DMA, HERC6, NR1H2, DYRK3, GPER1, TIAM1, PLSCR1, NMU, IKBKE, ANO1, CCNA1, EZH2, CCNF, HEBP1, GPATCH8, CTSL, TXNL4B, GATA2, NOSIP, CYCS, DDX42, POLE2, MAPKAPK2, CD40

Decreased expression (26):
FBXL12, DERA, YTHDF1, CCDC86, IARS2, HSD17B11, NUP85, CCNB2, NGRN, CD320, RGS2, ALDH7A1, CD58, CRK, OXA1L, PSMB10, WASHC4, CASP3, CERS2, NRIP1, FAM174B, RBM15B, YPEL1, CNNM3, PDIA5,
NVL

Gene list: CRCGN008_HEPG2_24H:N06
1,1-dichloroethane 1.21 um perturbation at 24 h in HEPG2 (Carcinogenome)
